Organism: Rattus norvegicus
Source: Enrichr library DrugMatrix
Set type: genes differentially expressed in rat or human cells and tissues after a compound
Resource: https://ntp.niehs.nih.gov/drugmatrix/

Up-regulated or higher (316):
Aadac, Acadm, Acadvl, Acox2, Acsl3, Acsl4, Acsm2, Acta2, Adamts1, Adh1c, Adi1, Adora3, Adra1b, Adra2b, Adtrp, Ahcy, Akr1c14, Akr1d1, Akr7a3, Aldh3a2, Amacr, Ankrd13c, Apoa1, Apoa2, Apoa5,
Apoc1, Apoe, Araf, Asgr1, Asgr2, Atp5f1a, Atp5f1d, Atp5mc1, Atp5mc2, Atp5mc3, Atp5mf, Atp5pb, Azgp1, Baat, Bkgd, Bsg, Btf3, C1galt1c1, C1qa, C1qc, C3, C4bpa, C9, Cacybp, Calm2,
Calm3, Canx, Cbr4, Cbs, Ccdc126, Ccl6, Cd1d1, Cd302, Cd99l2, Cdc50a, Cdk1, Cdo1, Cebpa, Ces1c, Cfi, Cfl1, Chchd3, Chka, Chordc1, Chrac1, Chst10, Clec4f, Clpx, Clu, Cmpk1,
Col18a1, Comt, Cops9, Cox5a, Cp, Cpb2, Csad, Csrp1, Ctbs, Cth, Ctss, Cxcl9, Cyb5b, Cycs, Cyp1a2, Cyp2c22, Cyp3a18, Cyp3a23-3a1, Cyp51, Cyp7a1, Dapk1, Dars1, Dctpp1, Depp1, Dnajc15,
Dpyd, Dpys, Dstn, Dusp11, Dusp7, Eif5, Ephx2, Erp29, Fabp1, Fam162a, Fcgrt, Fgf9, Fh, Fmo3, G6pd, Gchfr, Gck, Gckr, Gdi2, Gldc, Glod5, Glrx3, Gnpnat1, Grpel1, Gsta2,
Gstm1, Gsta3, Gstt3, Hacd2, Hadh, Hadhb, Hao2, Havcr1, Hebp1, Hhex, Hibadh, Hmga2, Hnrnpm, Hsd17b10, Hsd17b12, Hsd17b6, HSD3B, Hspb8, Hspe1, Ibsp, Icam1, Immt, Inpp5d, Insig2, Irf2bpl, Isca2,
Itih3, Itih4, Jmjd1c, Kansl1l, Kif2c, Kifc1, Pnp, Kmt2b, Lamtor4, Ldhal1, LOC100910973, LOC685548, Lyz2, Macroh2a1, Mag, Mal2, Maob, Map2k5, Mbl1, Mdh2, Memo1, Mgmt, Mif, Mpc1, Mrpl14,
Mrpl15, Mrpl18, Mrpl32, Mrps12, Mrps25, Mrps33, Msrb1, Ndfip1, Ndufa5, Ndufv2, Nedd8, Ninj1, Nlgn2, Nme1, Nme2, Nnt, Npc2, Nptxr, Nqo1, Nrep, Nubp1, Nudt4, Ostf1, P2rx2, P4hb,
Pabir1, Pah, Pawr, Pcmtd2, Pdcd6ip, Pecr, Pfdn1, Pfdn5, Pgk1, Pklr, Pld2, Pmpca, Pmvk, Pnrc1, Polr2f, Pon2, Pop5, Popdc2, Ppa1, Ppif, Ppm1f, Prdx4, Prim1, Psmb10, Psmb2,
Psmb7, Psmd2, Psme1, Ptcd3, Puf60, Rab5if, Ran, Rasl10b, Rbis, Rdh16, Rnaset2, Rnf7, Rnpc3, Rpl35a, Rpl6, Rps10, Rps17, Rps20, Rps8, Rpsa, Rrm1, RT1-Da, Samm50, Sc5d, Sccpdh,
Sdf2l1, Sdhd, Sec11a, Selenof, Selenop, Selenow, Serpina10, Serpina3n, Sert1, Slc22a1, Slc22a18, Slc25a3, Slpi, Smad5, Smim26, Snrnp25, Snrpel1, Snw1, Sod1, Sod2, Spcs3, Srsf11, Ssr2, Stmn1, Stx18,
Sult1a1, SULT1C1, Sult1e1, Sult2a1, Sumo3, Tacr1, Tbca, Tceal8, Tgoln2, Timm10, Timm8a1, Tmbim6, Tmed10, Tmed2, Tmed7, Tmem14c, Tmem205, Tmem223, Tmem256, Tmt1a, Tomm20, Tprg1l, Trap1, Tsc22d3, Tsku,
Tspan12, Ttc13, Ttn, Tuba1b, Tubb4b, Tubb5, Txn1, Ube2b, Ugp2, Uqcrh, Usp5, Vdac3, Vps25, Vtn, Ybx1

Down-regulated or lower (284):
Abcb11, Abcc2, Abhd17c, Abi1, Acaa1b, Acaa2, Acadl, Acly, Adhfe1, Aifm1, Akr1a1, Alad, Aldh6a1, Amfr, Anapc11, Ang, Anpep, Arf5, Arhgef19, Arl2bp, Asic3, Atad1, Atp1b3, Atp5f1c, Atp6ap2,
Bach1, Bckdhb, Bri3, Bzw1, C1h11orf98, C1qbp, Ca3, Cars1, Cavin3, Ccdc47, Cdh1, Cdipt, Cdv3l1, Ceacam9, Cept1, Ciapin1, Cideb, Cisd1, Cisd3, Clk4, Cmbl, Cmtr1, Cnppd1, Coa5, Cops4,
Copz1, Cox14, Cox19, Cox7b, Cpeb4, Cpn1, Cpt1a, Crym, Cul3, Cxcl12, Cxxc5, Cyb5a, Cyp17a1, Cyp2a2, Cyp2c6, Cyp2e1, Ddx24, Degs1, Dexi, Diaph1, Dlc1, Dnase1l3, Dynll2, Echdc1, Echs1,
Eef1b2, Eif2s1, Eif3a, Eif3g, Emc3, Enpp3, Etf1, Ethe1, Ets2, Fabp7, Fahd2a, Fam120a, Fasn, Fbp1, Fbxo9, Fcf1, Fdft1, Fetub, Fgb, Fkbp11, Fmo1, Fth1, G0s2, G6pc1, Gamt,
Gars1, Gbe1, Gc, Gjd2, Gk, Glyatl2, Gne, Gnmt, Gpha2, Grhpr, Gspt1, Haao, Herpud1, Hmgn1, Hp, Hrg, Hsd17b2, Hsd3b7, Hspa5, Hspa8, Id2, Id3, Inpp5b, Insyn1, Jade1,
Jun, Kank1, Kat2b, Katnbl1, Kcna2, Kctd6, Lamp2, Larp7, Ldha, Lhpp, LOC100125365, LOC120101643, Lrp1, Lrpprc, Marchf6, Mat1a, Mat2b, Mcee, Mgat4b, Mgst1, Mrfap1, Mrps30, Mrps35, Mrps9, Msmo1,
Mtarc2, Mvd, Mvk, Nfe2l2, Nipsnap1, Nipsnap3a, Nit1, Nr1h3, Nr1h4, Nrbp2, Nsmaf, Nupr1, Orm1, Osbp, Osbpl9, Osgin1, Pacc1, Pck1, Pemt, Pfkfb1, Pgap6, Phb2, Pigr, Pitpnb, Plg,
Plpp3, Pon1, Ppp1r3c, Prkd3, Proc, Prodh2, Prph, Prxl2b, Psma4, Psmc2, Psme2, Psme4, Psmg1, Pts, Pttg1ip, Pxmp2, Rab29, Rarres2, Rbp1, Rcl1, Rdh7, Reln, RGD1309362, RGD1565157, RGD1565889,
Rhot1, Rida, Rita1, Rmdn3, Rmnd5a, Rnase4, Rnf181, Rnf19a, Rpl10, Rpl10a, Rpl12, Rpl23, Rpl32, Rpl39, Rps15, Rps19, Rps3a, Rps6, Rraga, Rrp7a, S100a16, S100b, Sars1, Sdc2, Sdf4,
Sdhb, Sephs2, Serf2, Serp1, Serpina3c, Serpina3m, Serpind1, Serping1, Sft2d2, Shmt2, Slc25a25, Slc27a2, Slc37a4, Slc66a2, Smim14, Son, Sparc, Spp2, Sptbn1, Srd5a1, Srrm2, Srsf5, Stac3, Stbd1, Stmp1,
Dst, Taldo1, Tars1, Tln2, Tm4sf4, Tmed9, Tmem126a, Tmem150a, Tmem176a, Tmem50a, Tns1, Tpt1, Tram1, Trim28, Tsc22d1, Tsen34, Tst, Txndc12, Ufsp2, Ugt2b15, Unc5a, Upb1, Urah, Use1, Usp3,
Uxt, Vegfa, Vps51, Wbp1l, Wbp2, Wdr11, Ythdf1, Zeb1, Zfp36l1

Gene list: Mebendazole-50 mg/kg in Corn Oil-Rat-Liver-1d
